CPC004 HA1E 6H-dephostatin-10.0
Homo sapiens, Enrichr library LINCS L1000 Chem Pert

Set type: genes differentially expressed after treatment with a drug or compound
Resource: https://clue.io/

Up-regulated or higher (75):
ABCA1, ACHE, ADCYAP1, ADRA1A, AKAP13, ANGPT2, APOBR, APOE, ATP2A3, ATP6V0C, AURKA, BCL6, BRD3OS, BTD, CACNA1G, CBLL1, CCDC144A, CCL8, CFH, CHRNA2, CILP, CLCNKB, CNDP2, COPZ2, CREM,
CTNNAL1, DCAF8, DDX3X, DTNA, DUSP7, EHD3, ETAA1, FASTKD5, FKBP1A, GAPDH, GDPD5, GNRHR, GRM4, GYG2, GYS1, H2BC8, H3C8, HAVCR1, HEMK1, HMBS, HTR5A, IFNAR1, IGF1R, IMPDH1, ITGA10,
ITGA2B, KAZN, KERA, KLK8, LAMP2, LPAL2, MACF1, MARS1, MVB12B, NFKBIA, NPRL3, PRPF18, PRPF4, PTK2B, PYGL, SHC1, SOS2, TAFAZZIN, TAPBPL, TBC1D1, ZBTB3, ZNF407, ZWINT, ZXDB, ZXDC

Down-regulated or lower (49):
ZNF451, DPYD, EHD1, CASP1, ZSCAN12, ZNF83, ZYX, DKK3, RADX, TSPAN6, B9D2, CALCB, CDHR5, DNAJC4, CRISP3, ARFIP1, TLCD3A, PRB1, UFM1, GM2A, APRT, EIF5A, PTPN21, APC2, BTF3P11,
ANK2, CCDC40, KDELR2, DHRS2, GOLGB1, CD14, CCL4, CCDC33, LILRB3, ARHGAP19, CCL18, ZNF821, CPS1-IT1, CEP85, ERBIN, PSMC6, FAM163A, ASGR2, IL22RA1, HHEX, BECN1, CLDN7, ARHGAP1, ITGA8
